PTEN
Homo sapiens, Harmonizome dataset CM4AI KOLF21J CRISPRi Gene Perturbation Atlas

phosphatase and tensin homolog. This gene was identified as a tumor suppressor that is mutated in a large number of cancers at high frequency. The protein encoded by this gene is a phosphatidylinositol-3,4,5-trisphosphate 3-phosphatase. It contains a tensin like domain as well as a catalytic domain similar to that of the dual specificity protein tyrosine phosphatases. Unlike most of the protein tyrosine phosphatases, this protein preferentially dephosphorylates phosphoinositide substrates. It negatively regulates intracellular levels of phosphatidylinositol-3,4,5-trisphosphate in cells and functions as a tumor suppressor by negatively regulating AKT/PKB signaling pathway. The use of a non-canonical (CUG) upstream initiation site produces a longer isoform that initiates translation with a leucine, and is thought to be preferentially associated with the mitochondrial inner membrane. This longer isoform may help regulate energy metabolism in the mitochondria. A pseudogene of this gene is found on chromosome 9. Alternative splicing and the use of multiple translation start codons results in multiple transcript variants encoding different isoforms. [provided by RefSeq, Feb 2015] (NCBI Entrez Gene Database, 5728)

Set type: gene perturbation
Association: gene-gene perturbation associations by differential expression of gene A following perturbation of gene B
Measurement: gene expression by RNA-seq

Increased expression (222):
C8orf89 OR51L1 CARD18 TNFSF10 TAGAP LONRF3 COL19A1 SPINK13 STRA8 ANKRD55 PRG4 BMP3 GYPB HAMP DNAJB13 C17orf113 ADAM20 H1-3 H3C3 RIMBP2 SCN10A GABRA6 SCNN1G KRT20 RWDD1
CDKN2B GJB3 MUC5B MBD3L3 ESX1 CEP295NL MYOM2 TBATA C3orf22 GALNT5 NLRP8 SGCA BOLA2 XAGE3 C5orf46 FAM9C ABCA4 AIRE SLC28A3 BFSP2 B3GNT8 TREML1 HBM LGI1 SPDYE11
GNAT1 CEACAM20 SPATA31G1 ROPN1L TRPC7 LOC124905976 C20orf202 RSPH4A GMCL2 FOXC1 OR52E2 ALDOB SEPTIN14 SPMIP7 TBC1D3I H3C13 H4C15 ARMH2 MEIOSIN NFILZ ANGPTL8 LY6H CSAG2 SOAT2 NTRK1
SRPX2 ZACN TNFRSF13B IL5 IGFL3 NANOS3 MAGEA2 ARHGDIB CYP26C1 GDF7 UTS2 CLDN22 CREB3L3 TLR9 TLR1 TMCO2 GOLGA6L2 ZNF467 UPK1A ODF4 MAB21L2 APOC4 HAVCR1 EMX2 NOX1
HSPA1L OR9A4 EBLN1 CEBPE CT55 DPT ZSCAN4 AKR1B15 ZNF132 NACA2 VAX2 FOXE3 WNT7A OR52N5 WNT1 CNR2 POU4F1 DCT GPR61 PRSS38 VAV1 ZC3H12D SLC4A1 IL9R MUC7
CHST9 PATE4 ZCCHC12 COMP KCNN4 SPAG11B CLK3 AMER3 CETP FUT5 NNMT CHRM4 SYTL4 TMEM215 FUT3 PAGE2B OR52I2 AQP1 APOL5 TGM7 VCAM1 BPIFC ERVV-1 HOXD13 TUBAL3
RHAG CARD9 EPRS1 INSC EIF3E TACC3 OSBPL9 VBP1 CWC15 ZBED8 MACF1 ADD3 CYB5D1 TRIM11 TPTE LMX1B C2orf72 TPTE2 PNPLA7 ZNF624 RASL10A FGFBP3 GSKIP PKD1 TMEM275
PLEKHJ1 MARVELD1 ERMAP TTC39A EBNA1BP2 HARS2 LYN RUSC2 PIGX SF3B6 CPN1 TIMCC UTP18 DUT RBM7 TIGAR STAMBPL1 IGFLR1 ZNF718 RUFY2 CDKL5 FSTL4 ZMAT3 PHACTR1 ANKRD30BL
TICAM2 TAB2 CPEB2 CCDC92B SESN2 PITPNA PLAGL2 RNF152 STARD13 RAPGEF6 INKA1 TRAPPC12 PWWP3B ZNF189 IFT81 SLC2A6 PYROXD2 GDPGP1 IREB2 EBAG9 CXorf38 ARRDC4

Decreased expression (118):
- PVALEF (parvalbumin like EF-hand containing)
- KLK4 (kallikrein related peptidase 4)
- CSNK2A3 (casein kinase 2 alpha 3)
- PRRX1 (paired related homeobox 1)
- SENP5 (SUMO specific peptidase 5)
- OR2AJ1 (olfactory receptor family 2 subfamily AJ member 1)
- PHOSPHO1 (phosphoethanolamine/phosphocholine phosphatase 1)
- OR6A2 (olfactory receptor family 6 subfamily A member 2)
- ACVRL1 (activin A receptor like type 1)
- MAPK11 (mitogen-activated protein kinase 11)
- ELL2 (elongation factor for RNA polymerase II 2)
- LIN54 (lin-54 DREAM MuvB core complex component)
- PGM5 (phosphoglucomutase 5)
- SLC22A13 (solute carrier family 22 member 13)
- OR2AG2 (olfactory receptor family 2 subfamily AG member 2)
- MCM9 (minichromosome maintenance 9 homologous recombination repair factor)
- MARCHF10 (membrane associated ring-CH-type finger 10)
- PRORP (protein only RNase P catalytic subunit)
- TBC1D3L (TBC1 domain family member 3L)
- NDP (norrin cystine knot growth factor NDP)
- OVOL1 (ovo like transcriptional repressor 1)
- SPDYC (speedy/RINGO cell cycle regulator family member C)
- BEND7 (BEN domain containing 7)
- PTEN (phosphatase and tensin homolog)
- USH1G (USH1 protein network component sans)
- NAPSA (napsin A aspartic peptidase)
- SLC46A2 (solute carrier family 46 member 2)
- HEATR6 (HEAT repeat containing 6)
- FNDC8 (fibronectin type III domain containing 8)
- RAD54L (RAD54 like)
- GOLGA8K (golgin A8 family member K)
- UTS2B (urotensin 2B)
- DOCK8 (dedicator of cytokinesis 8)
- CLDN23 (claudin 23)
- ANKRD65 (ankyrin repeat domain 65)
- NIBAN3 (niban apoptosis regulator 3)
- FPGT (fucose-1-phosphate guanylyltransferase)
- GLIPR1 (GLI pathogenesis related 1)
- RMP64 (ribonuclease MRP subunit p64)
- SDR42E2 (short chain dehydrogenase/reductase family 42E, member 2)
- GABRQ (gamma-aminobutyric acid type A receptor subunit theta)
- RNF43 (ring finger protein 43)
- BMERB1 (bMERB domain containing 1)
- AIF1 (allograft inflammatory factor 1)
- ACTC1 (actin alpha cardiac muscle 1)
- MGST1 (microsomal glutathione S-transferase 1)
- C1QTNF7 (C1q and TNF related 7)
- EIF3A (eukaryotic translation initiation factor 3 subunit A)
- KLHL42 (kelch like family member 42)
- KCNMB1 (potassium calcium-activated channel subfamily M regulatory beta subunit 1)
- GGTA1 (glycoprotein alpha-galactosyltransferase 1 (inactive))
- SLC23A1 (solute carrier family 23 member 1)
- MAMLD1 (mastermind like domain containing 1)
- GPRASP3 (G protein-coupled receptor associated sorting protein family member 3)
- KISS1R (KISS1 receptor)
- ZBTB42 (zinc finger and BTB domain containing 42)
- IRAK3 (interleukin 1 receptor associated kinase 3)
- GPAT3 (glycerol-3-phosphate acyltransferase 3)
- LASP1NB (LASP1 neighbor)
- WIPI2 (WD repeat domain, phosphoinositide interacting 2)
- FAM3C (FAM3 metabolism regulating signaling molecule C)
- LSM11 (LSM11, U7 small nuclear RNA associated)
- LMO3 (LIM domain only 3)
- NOP2 (NOP2 nucleolar protein)
- FBLIM1 (filamin binding LIM protein 1)
- PHC1 (polyhomeotic homolog 1)
- STRAP (serine/threonine kinase receptor associated protein)
- GRIN2B (glutamate ionotropic receptor NMDA type subunit 2B)
- PDE7A (phosphodiesterase 7A)
- INMT (indolethylamine N-methyltransferase)
- DGKA (diacylglycerol kinase alpha)
- ATP8A2 (ATPase phospholipid transporting 8A2)
- SOBP (sine oculis binding protein homolog)
- NME4 (NME/NM23 nucleoside diphosphate kinase 4)
- ENO1 (enolase 1)
- ERI2 (ERI1 exoribonuclease family member 2)
- DNAJB12 (DnaJ heat shock protein family (Hsp40) member B12)
- PCSK7 (proprotein convertase subtilisin/kexin type 7)
- GGPS1 (geranylgeranyl diphosphate synthase 1)
- SLC24A1 (solute carrier family 24 member 1)
- RIPK1 (receptor interacting serine/threonine kinase 1)
- ZNF404 (zinc finger protein 404)
- PIERCE2 (piercer of microtubule wall 2)
- SAV1 (salvador family WW domain containing protein 1)
- ZFP69 (ZFP69 zinc finger protein)
- ABL1 (ABL proto-oncogene 1, non-receptor tyrosine kinase)
- GJA4 (gap junction protein alpha 4)
- LDLRAD2 (low density lipoprotein receptor class A domain containing 2)
- LAMA3 (laminin subunit alpha 3)
- PIGH (phosphatidylinositol glycan anchor biosynthesis class H)
- CASTOR2 (cytosolic arginine sensor for mTORC1 subunit 2)
- TXNDC16 (thioredoxin domain containing 16)
- STRA6 (signaling receptor and transporter of retinol STRA6)
- EFNB3 (ephrin B3)
- TMC5 (transmembrane channel like 5)
- MCTP1 (multiple C2 and transmembrane domain containing 1)
- HNRNPUL1 (heterogeneous nuclear ribonucleoprotein U like 1)
- RBM18 (RNA binding motif protein 18)
- STK25 (serine/threonine kinase 25)
- CYP2S1 (cytochrome P450 family 2 subfamily S member 1)
- ZNF761 (zinc finger protein 761)
- TOR3A (torsin family 3 member A)
- SCRN3 (secernin 3)
- RAB40C (RAB40C, member RAS oncogene family)
- NDE1 (nudE neurodevelopment protein 1)
- VRK2 (VRK serine/threonine kinase 2)
- FBXO30 (F-box protein 30)
- CTSZ (cathepsin Z)
- VEZF1 (vascular endothelial zinc finger 1)
- RHOC (ras homolog family member C)
- TMEM223 (transmembrane protein 223)
- MLX (MAX dimerization protein MLX)
- CLIC6 (CLIC family member 6)
- SLC20A1 (solute carrier family 20 member 1)
- PIMREG (PICALM interacting mitotic regulator)
- OSBPL5 (oxysterol binding protein like 5)
- FEZF1 (FEZ family zinc finger 1)
- SLC52A2 (solute carrier family 52 member 2)
